Organism: Homo sapiens
Source: Enrichr library L1000 Kinase and GPCR Perturbations
Set type: genes differentially expressed after knockdown, knockout, mutation or overexpression of the named gene
Resource: https://clue.io/

Up-regulated or higher (300):
ACE ADAM30 AGAP2 AGR2 AKAP8L AMZ2 ANGPTL8 ANKRD2 ARHGAP32 ARPC5L ARPIN ASIC1 ATP4A ATP6V1B1 ATXN8OS AVPR1A B3GALT1 B3GNT4 BABAM1 BRD3OS BTN2A3P C3AR1 C9ORF38 CACNA1G CALCR
CARD14 CASP10 CAV3 CC2D1A CCDC40 CCNA1 CCNP CCT2 CD300C CDK3 CDX4 CELA3A CFAP410 CHD2 CHMP6 CHRNA4 CLDN14 COQ9 CPA1 CRACDL CRCP CREG1 CSF2 CST2 CST8
CTAG2 CYRIB DDOST DENND2D DGCR8 DHDDS DKFZP434A062 DLGAP1 DLGAP2 DMAC2 DMTF1 DNAAF1 DNAH9 DVL2 DYNC1I2 EDA EEF2KMT EFNB1 EIF4A2 ELP6 EPB41L5 EPN1 EPO ERP44 F11
FAM215A FBP2 FBXW10B FCN2 FETUB FFAR3 FGF6 FLRT1 FNTA FOXF2 FOXK2 FSCN2 GALNT8 GAPDHS GATA2 GNG13 GPER1 GPR137 GPR3 GPR4 GPR45 GPR68 GPR88 GRIK1 GRIN1
GRIN2C GRM2 GRM7 GTPBP1 GUCA1A GUCY2F H2AC15 HCG9 HDLBP HES2 HEXA-AS1 HIC2 HOXD11 IBA57 ICAM1 ICAM4 IFNW1 IGSF9B IKZF1 IL25 IL3 JAK3 JHY KCND2 KIF17
KIF25 KIR2DS4 KIR3DX1 KLHL1 KLHL22 KLHL35 LAMB4 LIMS3 LINC00837 LINC02249 LOC100507164 LOC157562 LOC220077 LOC257152 LOC647070 LOC79999 LOXL1 LRRC14 LRRC36 LRRTM2 LZTS1 MAGED2 MAML3 MAP1A MAPK4
MARS1 MC3R MEG3 MFSD11 MGAT3 MGAT5 MPRIP MPV17 MRNIP MSH3 MUC8 MYH14 MYO7B NALF1 NAT8B NCKIPSD NECTIN1 NEU2 NEUROG3 NOS1 NPC1L1 NPHP4 NPY4R NPY6RP NR1H4
NR2C2 NR6A1 NRXN1 NRXN2 OMP OPRK1 OR1A2 OR2H1 OR3A3 ORC4 OSR2 PBOV1 PCDHA10 PCDHA6 PCDHB17P PCDHB6 PCDHGB5 PCLO PHOX2B PID1 PIGB PLA2G2E PLCH1 PLOD1 POLG
POM121L2 PPARA PPARD PPP1R17 PRAMEF11 PRKCG PRSS50 PSD3 PSMA1 PSMD5 PSPN PTPN21 PVT1 PYY2 R3HCC1L RAB15 RALGDS RALYL RANBP1 RAP1A RBPJL RECQL5 REM1 RGSL1 RND2
RNF122 RPL13P5 RPS17 RPS6 RYBP SCO2 SDHD SERPINA10 SGSM3 SIGLEC8 SLC19A4P SLC25A3 SLC30A4 SLC4A5 SLC5A7 SLC66A3 SLC7A9 SLPI SMCP SMPDL3B SMUG1 SNHG14 SPAG8 SPTBN5 ST7L
SUGP1 SUMO4 SYTL2 TACR1 TAPT1 TBC1D17 TBX5 TBXA2R TBXT TCF3 TCP10L TESPA1 TF TIAM2 TLX2 TMEM259 TMEM53 TOX4 TPSD1 TPST1 TRAV8-3 TRBV10-2 TRIP4 TRIT1 TRPC7
TRPV5 TSHB TTC23 TTC38 TTPAL TUBB7P UFD1 ULBP1 USP27X VIPR2 VSX1 VWA1 VWA7 XRCC1 YBX1 ZBTB39 ZBTB44 ZBTB7A ZMAT5 ZNF232 ZNF480 ZNF835 ZNRF4 ZSCAN32 ZSWIM1

Down-regulated or lower (300):
ACTR2, ACTR6, ADAM20, ADAMTSL2, ADRA1B, ADRB2, AKAP10, ANKHD1, ANKRD12, ANKRD28, ANKZF1, APH1B, ARF6, ARG1, ARK2N, ARMC6, ARSD, ASF1B, ATAD3A, ATF6B, ATG10, ATP13A1, ATP6V1B2, AVL9, AVP,
BACH1, BCCIP, BEAN1, BOLA1, BRF1, C11orf24, C5AR2, CABP2, CCDC134, CCR1, CD164, CDC20, CDC25B, CDC7, CDK1, CDKAL1, CEP97, CHRD, CIB2, CLCF1, CLDN11, CLTA, CNGB3, CNIH3, COL7A1,
COPS5, CORO7, COTL1, CRTAP, CRYBA1, CRYGC, CSTF2, CTNNA3, CUL3, CWC25, CYB561D2, DCAF7, DCTN3, DCTN4, DDAH2, DDX39A, DENND5B, DERA, DMP1, DMXL1, DNAJB12, EEF1A1, EIF2B1, EIF5, EIF5A2,
ELK4, EMC1, ENTPD2, ERAP2, EZH2, FAM3A, FASTKD4, FCHSD2, FLJ11710, FOXL1, FOXM1, FUT2, GABPA, GABRB3, GATB, GCFC2, GDF11, GSTO1, GTF3C2, HAUS5, HAX1, HGH1, HIC1, HIVEP3, HMGB1,
HNMT, HOMER3, IFNGR2, IKZF5, IPO7, IPO8, KANSL2, KCNA4, KCNJ12, KCNK7, KDM4D, KDSR, KIF18A, KPNA1, KPTN, KRT33B, LDHC, LILRA5, LIMD1, LIMK1, LOC100294145, LOC145678, LOC254896, LRRC20, LTA4H,
LY86, MAP6D1, MAPK3, MARF1, MCF2, MCL1, MCPH1, MED21, METTL5, MEX3C, MID1IP1, MINAR1, MLEC, MORF4L2, MOSPD2, MRPL16, MRPS34, MSH6, MSL3, MTMR4, MTMR8, MTPAP, MUS81, MYH13, NABP2,
NDUFB3, NELFE, NIN, NKX2-5, NOL9, NOP14-AS1, OLFML2B, OPA1, OPRL1, OPRPN, OR12D2, OR1A1, P2RX5, PACS2, PAK2, PAPSS2, PARVB, PDE11A, PEAK1, PEMT, PFDN6, PGK1, PGK2, PGRMC1, PHTF2,
PIGK, PJA1, PKP4, PLAC4, PLK1, PODXL2, POLR2H, POLR3K, PPFIA3, PPIC, PPIEL, PPM1G, PPP2CB, PRELID3A, PRKAG1, PRKAR2A, PRKN, PRPS1, PRSS1, PSMA2, PSMA7, PSMB5, PSMC4, PTK6, PTPN11,
PTPN12, PYGO1, QPCTL, RAB11FIP5, RAB1A, RAB6A, RAF1, RAI1, RASAL2, RIF1, RNPS1, RPL13A, RPL23A, RPL30, RPL32, RPL41, RPS12, RPS18, RPS23, RPS4X, RRP7A, S100A6, SCN4A, SCNN1B, SDHB,
SEC22B, SELP, SETD2, SFRP5, SFSWAP, SGF29, SIRPB1, SLC13A2, SLC7A1, SMARCC2, SMG5, SMG6, SNORA21, SNRPN, SNX1, SNX5, SP1, SP140, SPHK2, SS18L1, ST8SIA2, ST8SIA4, STK25, STUB1, STX10,
STX12, SUCLG1, SYNE1, SYNJ2, SYT2, TACC1, TASOR2, TCL6, TFDP3, THAP11, THOC7, TIA1, TIAL1, TIAM1, TIMCC, TLE6, TMEM258, TNFSF10, TNS2, TPI1, TPSG1, TRPC1, TSSK1B, TUBB3, TUBGCP2,
TUBGCP3, U2SURP, UBA6, UBE2O, UBTF, UMPS, UPP1, USP3, UXS1, VAMP2, VLDLR, WDR74, YARS2, YBX3, ZBTB1, ZGPAT, ZNF202, ZNF208, ZNF24, ZNF324B, ZNF35, ZNF408, ZNF613, ZNHIT6, ZPR1

Gene list: IRAK4 knockdown 96h A549
